Gene set: GPR37 knockdown 96h PC3
Species: Homo sapiens
Database: Enrichr library L1000 Kinase and GPCR Perturbations
Set type: genes differentially expressed after knockdown, knockout, mutation or overexpression of the named gene
Resource: https://clue.io/

Up-regulated or higher (300):
AAK1 ABCA2 ABCG5 ABL2 ACADL ACOT8 ADAMTSL4 ADORA1 AGGF1 AKR7A2 ALDOC ALLC ALX4 ANKMY1 AP2A2 ARFGAP1 ARHGDIG ASIC2 ATP2B2 ATP2B3 ATP6AP2 BLCAP BNIP3 BPTF BRF1
BZW2 C22orf31 C5 CACNA1B CACNB1 CAMK2B CAPN10 CBLB CBY1 CCDC181 CCDC81 CCDC87 CCT8L2 CD209 CDH8 CDK5R2 CDKN2A-AS1 CHRNA4 CLCN2 CLCN6 CLK3 CLTC CNOT4 CNR1 COL11A1
COPB2 CPB1 CPN2 CRACDL CRP CSF3 CTNS CXCR2 CYP4F2 DAPK1 DAXX DDX42 DECR1 DELEC1 DGCR6L DGCR8 DHX16 DHX34 DLGAP2 DMD DMXL2 DNAJC13 DRD2 EDC3 EFCAB6
EIF2B5 ENTPD2 ENTREP2 ESRRB EVI5 EXTL3 EZH1 FAM193A FGF8 FLJ20712 FOXD3 FOXL1 FRMPD4 FRS3 FSCN2 FUBP1 GDNF GGA1 GID4 GNAT3 GNL3LP1 GOLGA8A GOLGA8B GPR31 GPR4
GPR68 GRAP GRIN1 GRK4 GSC2 H2AC13 H2BC21 HCN2 HCRTR1 HDHD5 HDLBP HIF3A HLA-A HMGXB3 HOXA4 HOXA6 HOXC8 HOXD9 HTR1A IGF2-AS IK IL12A INPP5J JUNB KATNIP
KCNC2 KDM3A KLF17P1 KLHL22 KRT19P2 LARP4B LATS1 LETMD1 LILRA4 LIPA LMAN1 LOC100131532 LOC282997 LOC400084 LOC440792 LOC647070 LPAL2 LPCAT1 LRRN2 MADD MAFK MAGEB1 MAGT1 MAP1LC3C MAP2K5
MAP3K13 MAPK11 MAPK4 MAPK8IP3 MARK1 MASP2 MIER2 MPPED1 MRTFA MSC MSH3 MTRF1 MVP MZF1 NAB2 NBR2 NGB NOL3 NOVA2 NPY6RP NSD1 NSD3 NUDT13 NUDT7 NXPH4
OCLN OLFM1 OMP OR10J1 OR11A1 OR2S2 OR7A10 OSBPL11 OSBPL2 OSBPL7 OTOF PAPPA PCDHB6 PCGF2 PDE4A PDIA2 PDX1 PEX11A PFDN4 PFDN5 PFKFB3 PHGDH PHKG2 PIDD1 PIGG
PKD1L1-AS1 PKNOX1 PLEKHJ1 PLLP PNPLA6 POFUT2 POGK POLL POLR2C POLR2F PPARA PPIEL PPIL6 PRDM9 PRMT7 PRPF40A PRR13 PSMA5 PSMD13 PTCH2 PTGIS PTTG1IP RAP1GAP RBM6 RBMXL2
RCVRN REM1 RFX1 RNF185 RNF187 RPL24 RPS14 RRAD RUNX1 SARDH SBF1 SCN2B SCNN1D SDHD SERINC3 SEZ6L SIGLEC1 SLC12A5 SLC13A3 SLC16A8 SLC1A2 SLC22A7 SLC24A1 SLC26A1 SLCO1A2
SPAG8 SPP1 SQSTM1 ST3GAL5 STXBP2 STXBP5L SYN1 SYT5 TAF7L TAS2R4 TBR1 TCP10L TCP10L3 TDP2 TESK2 TIMP2 TLR4 TMA7 TMEM212 TMEM238L TMEM258 TMEM63A TNS4 TOP3A TRAPPC6A
TRIM48 TRMT1L TTF2 TTI1 TTLL7 TUBB2B TUBB4A TUBB7P TUBGCP2 ULK2 VPS13D WARS2 WASL WDFY3 WDR45 WSCD2 XPNPEP1 YJU2B ZFHX2 ZFP2 ZFR2 ZFYVE9 ZHX3 ZNF280B ZNF778

Down-regulated or lower (300):
ABCC2, ACHE, ACTA1, ADAM18, AGO2, AKAP4, ANAPC1, ANKRD11, ANKRD34C, ANXA7, APEH, APOO, ARF1, ARHGAP11A, ARHGAP26, ARL2, ATP1B1, ATP9B, AURKA, BBIP1, BCAP29, BIRC5, BMPR1A, BMPR1B, BRCA1,
BRMS1, BUB1, CA14, CA5B, CABYR, CBLC, CCDC47, CCNA2, CCNB2, CCNF, CCNT2, CD34, CDC20, CDC25C, CDC6, CDC7, CDC73, CDKN2D, CEACAM3, CENPA, CENPC, CENPM, CHRNB1, CHTOP, CLCN3,
CLIC4, CLN6, CLUH, CMC2, COG2, COLEC10, COX6A2, CPSF4, CREB1, CREB5, CRYGD, CTNNA3, CYCS, CYLC1, DARS2, DCK, DEPDC1, DGKD, DGUOK, DLD, DLGAP5, DNA2, DNM1L, DNTTIP2, DSCC1,
E2F5, EED, EGOT, EIF4G2, ENAH, ENDOU, EPB41L4B, EPHB2, ERCC6L, ERO1A, EWSR1, EXOSC9, EZH2, F2RL2, FAH, FANCI, FASLG, FASTK, FMO6P, FNDC8, FOLR2, FOXN1, FPR1, FPR2, G3BP2,
GABRR2, GCNT3, GET3, GINS2, GLRA1, GNB1, GNPDA1, GP6, GRTP1, GTF2A2, GTF2F2, GTSE1, GUF1, H2AZ1, HABP4, HMGB1, HNRNPA0, HNRNPC, HOMER2, HPF1, HSPA12A, HTR1D, HUWE1, HYDIN, INTS7,
IRAK1, ISG20L2, IZUMO4, JMJD6, JPT2, KCNH2, KIF18A, KIF1C, KIF20A, KIF2C, KIR2DS1, KIR2DS2, KIR3DL3, KLRD1, KRCC1, KRTAP1-3, KRTAP4-7, LBR, LDHAL6B, LMO1, LMOD1, LOC100507284, LOC284244, LRRC20, LUZP1,
LYSET, MARCHF7, MATR3, MBNL1, MCM3, MCM3AP, MCM6, MDC1, MFSD6, MKKS, MPP3, MRPS16, MRPS2, MSH6, MXD1, MYBPC1, NCK2, NCLN, NDUFS6, NOC4L, NOL12, NOL6, NOL9, NR0B1, NSUN7,
NTHL1, NUCB2, NUP205, NUP85, NUP88, OGFOD1, OR1D2, ORC2, PCDH1, PDSS1, PGAM1, PGK2, PHKA1, PIGC, PIMREG, PIN1, PLK4, PNP, POFUT1, POLE2, POLQ, POLR2L, PPIA, PPM1G, PRPF4,
PRPS1L1, PSMA4, PSMD9, PSME2, PTBP1, PTPN12, PTPRJ, PTTG3P, PUF60, PUM2, RAB2A, RAD54B, RAE1, RANGRF, RBMX, RET, RFC1, RFC5, RFPL3S, RINT1, RNF123, RPH3A, RPIA, RPL19, RPL23A,
RPL32, RPL41, RPN1, RPS15A, RPS19, RPS29, RPS3, RPSA, RRN3, RUSC1, RUVBL1, RXYLT1, SAP130, SDC1, SEC31B, SEMA3C, SEMA6D, SERPINB6, SIRPB1, SIRT7, SLC25A12, SLC29A2, SLC35B1, SMAD2, SMU1,
SNRNP40, SNRPA1, SOS2, SPDEF, SPR, SPTBN4, SRBD1, SRM, SRSF3, ST8SIA2, STUB1, SULT2B1, SUV39H1, SYPL1, TAS2R16, TASOR, TGOLN2, TIMELESS, TIMM8A, TINF2, TK1, TLE1, TM9SF1, TMEM50A, TOMM22,
TRAPPC3, TRIP13, TRPC1, TSPAN7, TTLL12, TUBA8, UBE2D3, UBE2I, UBE3C, UBR5, UNG, UROS, USP1, USP2, UTP18, VDR, YES1, YTHDC2, ZBTB5, ZFY, ZNF174, ZNF362, ZNF460, ZNF586, ZNF695
